Organism: Homo sapiens
Source: Harmonizome dataset CMAP Signatures of Differentially Expressed Genes for Small Molecules
Set type: small molecule perturbation
Association: gene-small molecule associations by differential expression of gene following small molecule perturbation
Measurement: gene expression by microarray

Increased expression (100):
- DNAH17 (dynein axonemal heavy chain 17)
- GPM6B (glycoprotein M6B)
- KCNJ5 (potassium inwardly rectifying channel subfamily J member 5)
- DLG3 (discs large MAGUK scaffold protein 3)
- MYL4 (myosin light chain 4)
- APOH (apolipoprotein H)
- GRM7 (glutamate metabotropic receptor 7)
- YPEL1 (yippee like 1)
- PID1 (phosphotyrosine interaction domain containing 1)
- UGT2B17 (UDP glucuronosyltransferase family 2 member B17)
- IFITM1 (interferon induced transmembrane protein 1)
- RAB33A (RAB33A, member RAS oncogene family)
- RPL7 (ribosomal protein L7)
- CRYBB1 (crystallin beta B1)
- SH2D2A (SH2 domain containing 2A)
- PRR7 (proline rich 7, synaptic)
- TFF2 (trefoil factor 2)
- ZNF518A (zinc finger protein 518A)
- RAB13 (RAB13, member RAS oncogene family)
- IGHG1 (immunoglobulin heavy constant gamma 1 (G1m marker))
- MOBP (myelin associated oligodendrocyte basic protein)
- MXRA8 (matrix remodeling associated 8)
- FRMPD1 (FERM and PDZ domain containing 1)
- BIN1 (bridging integrator 1)
- RUNX1 (RUNX family transcription factor 1)
- IGHMBP2 (immunoglobulin mu DNA binding protein 2)
- NR4A3 (nuclear receptor subfamily 4 group A member 3)
- GGA1 (golgi associated, gamma adaptin ear containing, ARF binding protein 1)
- IL7R (interleukin 7 receptor)
- NPHS2 (NPHS2 stomatin family member, podocin)
- SGK2 (serum/glucocorticoid regulated kinase 2)
- SPSB1 (splA/ryanodine receptor domain and SOCS box containing 1)
- NEUROD1 (neuronal differentiation 1)
- FGF23 (fibroblast growth factor 23)
- COBLL1 (cordon-bleu WH2 repeat protein like 1)
- CCKAR (cholecystokinin A receptor)
- LIME1 (Lck interacting transmembrane adaptor 1)
- CAT (catalase)
- RBPMS (RNA binding protein, mRNA processing factor)
- CLU (clusterin)
- COL7A1 (collagen type VII alpha 1 chain)
- GABBR2 (gamma-aminobutyric acid type B receptor subunit 2)
- KCNJ3 (potassium inwardly rectifying channel subfamily J member 3)
- GTPBP1 (GTP binding protein 1)
- ABCG1 (ATP binding cassette subfamily G member 1)
- RAPGEFL1 (Rap guanine nucleotide exchange factor like 1)
- SPIDR (scaffold protein involved in DNA repair)
- WNT8B (Wnt family member 8B)
- PCDH9 (protocadherin 9)
- PRB1 (proline rich protein BstNI subfamily 1)
- HNF1B (HNF1 homeobox B)
- SIPA1L1 (signal induced proliferation associated 1 like 1)
- TMEM255A (transmembrane protein 255A)
- CNN1 (calponin 1)
- PTEN (phosphatase and tensin homolog)
- EGR4 (early growth response 4)
- MEAK7 (MTOR associated protein MEAK7)
- CHST8 (carbohydrate sulfotransferase 8)
- SLC16A5 (solute carrier family 16 member 5)
- NCOR2 (nuclear receptor corepressor 2)
- BAIAP2 (BAR/IMD domain containing adaptor protein 2)
- TAS2R1 (taste 2 receptor member 1)
- AGER (advanced glycosylation end-product specific receptor)
- SERPINE1 (serpin family E member 1)
- THBS1 (thrombospondin 1)
- ZNF580 (zinc finger protein 580)
- MMP14 (matrix metallopeptidase 14)
- SLC8A1 (solute carrier family 8 member A1)
- EDIL3 (EGF like and discoidin domains 3)
- GK2 (glycerol kinase 2)
- TBKBP1 (TBK1 binding protein 1)
- ALDH5A1 (aldehyde dehydrogenase 5 family member A1)
- TSPAN2 (tetraspanin 2)
- CAV2 (caveolin 2)
- RAP1GAP2 (RAP1 GTPase activating protein 2)
- GNG4 (G protein subunit gamma 4)
- DOCK6 (dedicator of cytokinesis 6)
- SIGLEC7 (sialic acid binding Ig like lectin 7)
- S100A2 (S100 calcium binding protein A2)
- HLA-DQB2 (major histocompatibility complex, class II, DQ beta 2)
- MYH10 (myosin heavy chain 10)
- PKD1L1-AS1 (PKD1L1 antisense RNA 1)
- HEMK1 (HemK methyltransferase 1, mitochondrial release factors N(5)-glutamine)
- NKX3-2 (NK3 homeobox 2)
- ARMC9 (armadillo repeat containing 9)
- DBP (D-box binding PAR bZIP transcription factor)
- KCNG1 (potassium voltage-gated channel modifier subfamily G member 1)
- CCL22 (C-C motif chemokine ligand 22)
- MTRF1L (mitochondrial translation release factor 1 like)
- SCN5A (sodium voltage-gated channel alpha subunit 5)
- PNMA8A (PNMA family member 8A)
- SFN (stratifin)
- PALLD (palladin, cytoskeletal associated protein)
- LINC00652 (long independently transcribed non-coding RNA 652)
- ICAM1 (intercellular adhesion molecule 1)
- LAMB3 (laminin subunit beta 3)
- FGFR2 (fibroblast growth factor receptor 2)
- NQO1 (NAD(P)H quinone dehydrogenase 1)
- NEURL1 (neuralized E3 ubiquitin protein ligase 1)
- BMP1 (bone morphogenetic protein 1)

Decreased expression (99):
AAR2 ABCA7 ACTR3B ADA2 ADGRA3 ANKRD55 ARMC7 ARPC1A BBS7 C14orf93 CDIPT CHPF CHST10 CIAO3 CMAHP CRYL1 CSNK2A2 DNAJC24 DOLK ELAC1 ENAH ENDOG EPHX1 EVA1B FAM184A
FAM50B FLT3 GBF1 GCH1 GIMAP6 GPR132 GTF2A1 HDHD3 HSPA4L IFT56 IGLL3P KIAA0319L KIF20A LRRK1 LY6E MANSC1 MAPKBP1 MB MCM9 MCRS1 MTCP1 MTERF4 NDUFAF7 OR7E156P PDLIM2
PDZD7 PGAP4 PIK3C2B PKIG PLEKHJ1 PLS1 PMCH PMFBP1 PMP22 PPIEL PPP4R3B PRKAB2 RBM42 RFNG RIN1 RINT1 RPAP1 RPIA SCARB1 SEMA3G SETD1A SGTA SIL1 SIRT7 SLC17A9
SPAG1 SSBP3 ST7L STARD3 STBD1 TACO1 TBK1 TEC TFAP4 THAP10 THBS4 THEM6 TMEM184B TMEM62 TPM3 TRPV1 TSPOAP1 TST UBXN6 ULBP2 ZBED1 ZBTB10 ZNF350 ZNF675

Set: nitrendipine-3087
